# INTS1

Organism: Homo sapiens
Source: Harmonizome dataset LINCS L1000 CMAP CRISPR Knockout Consensus Signatures
Set type: gene perturbation
Association: gene-gene associations by differential expression of gene A following perturbation of gene B
Measurement: gene expression by L1000 assay

integrator complex subunit 1. INTS1 is a subunit of the Integrator complex, which associates with the C-terminal domain of RNA polymerase II large subunit (POLR2A; MIM 180660) and mediates 3-prime end processing of small nuclear RNAs U1 (RNU1; MIM 180680) and U2 (RNU2; MIM 180690) (Baillat et al., 2005 [PubMed 16239144]).[supplied by OMIM, Mar 2008] (NCBI Entrez Gene Database, 26173)

Increased expression (250):
IFI27, IFI6, ISG15, IKBKE, GAPDH, ISG20, IFITM1, LGALS3BP, CXCL13, XIC, SRC, SNAP25, MX1, WIF1, IFIT1, OAS1, ITM2A, ATP10B, CHI3L2, APOD, HOPX, CCL20, LRRN3, CD59, ATP6V1D,
ACTA2, IFI44L, GPRC5A, OAS2, ATF3, CD3D, IFIT2, RNF167, PTP4A1, MALL, OASL, C1S, GBP2, ECM1, LEF1, GPX2, SP110, GIMAP5, TUBB2B, IFIT3, IL32, CRYAB, CASP10, RSAD2, CHGB,
MYBPC1, GPA33, SLN, POLDIP2, PFDN4, KRT20, MT1X, GCH1, RNASET2, IRF7, MX2, LBH, NAMPT, TXNIP, TRIM22, TGFBI, LGALS13, AREG, TNNC1, LMO3, SLC26A3, CD55, NFAT5, TENT5A, H2BC12,
CXCL8, PLS3, AKR1B10, CEACAM1, VSNL1, TSPAN13, H2AC6, FABP1, CDH17, CD48, NRIP3, IFI44, MGP, COQ8A, LIF, POSTN, EVI2A, CDKN1A, ARMCX3, ABCC3, SPTSSA, RPS27L, TAC1, LTB, CD74,
CTSS, TGFB3, DNAJC12, IFI35, SOX10, PTHLH, LYRM4, HMOX1, SCRG1, TSPAN7, C3, FN1, LSM5, PHLDA1, S100B, HEY1, CEMIP, TAF10, POLR1D, COCH, CTSK, NEDD9, MICAL2, PIK3IP1, ABCA8,
GZMK, CD3E, TNFAIP3, RFTN1, RGS4, IFIT5, MARCKSL1, AGT, ITGA6, GEM, STAC, PLPP1, HSPB8, LCP1, HDDC2, ATP5F1E, MCL1, CEACAM6, ALOX5AP, HLA-DRA, MAL, MMP11, DNAJB9, DLK1, CHMP5,
RELB, ID3, PRKCZ, KRT81, LPAR6, PTGDS, RNF128, RIGI, MKNK2, DSP, PENK, TNFRSF10B, SP100, MRPS33, XAF1, NSG2, IGBP1, MAP1LC3B, SPP1, CHKB, GIMAP4, CKS2, SELL, REEP5, FNDC4,
RCAN1, CLDN7, LY96, BACH1, ATP9A, INHBA, MYL1, LGALS3, GTF2H5, ARPC3, NDUFB5, CNOT4, RRAS2, CKM, SPRED2, GPR171, A2M, FGF1, EMP1, RHOH, COX7A2L, GNLY, TIMP3, IFNGR1, SFN,
APOL6, MT1G, MXRA8, IL6ST, CA12, NSG1, APLNR, ITK, MIR22HG, BSG, IL1A, CEACAM7, RPL36, ERGIC3, SCGB2A2, CD27, CD2, SPOCK2, CLCA1, TMEM140, THBS2, UXT, RPP40, ZNF277, NOX1,
ASNS, ADM, GJA1, LYZ, MYOZ1, BRINP1, CLTB, CCND2, ITGAV, UQCR11, PTK2, ATP6V1F, LST1, NRN1, MVP, IER3, CXCL10, CRISPLD2, EDEM3, WASHC3, LGALS4, COX7A2, NMB, LPIN1, COL15A1

Decreased expression (250):
RPS4Y1 MUC16 CD40 CTBP2 MSLN GATM SCGB2A1 PAK1 CLGN ASRGL1 TMPRSS4 ZDHHC6 COG7 CDCA4 PIR GREM1 ESR1 CLDN10 MECOM CELSR1 MEIS2 WDR7 NSD2 TACSTD2 PDZK1
RNF130 FOXM1 MYB TUBGCP3 ANPEP KIF11 KIF20A LRIG1 PFKL TRIP13 NR2F1 ALDOB COL6A2 PRKDC PAPSS2 DNMT1 EMX2 ARNT2 CARMIL1 DGKZ FEN1 PRKAR2B TMSB15A SLC4A4 CLEC11A
DZIP1 RRS1 PILRB GTSE1 AMDHD2 GRAMD1C BHLHE41 DAPK1 ARGLU1 E2F8 KLK7 PNN KIF14 PRC1 SORL1 SLIT2 MNS1 PSCA PBX3 ALB APMAP MKI67 KIF23 HLTF MMP1
JRKL TSPAN12 FCHO1 CRISP3 ANO1 CEP55 VARS1 GSTA1 DHCR24 TOP2A KLK8 GBA1LP SRRT FKBP5 RPL10 CYP2E1 FAM149A TNFAIP2 LAMA5 C7 HIP1 PLEK CPSF1 SLC75A1 GLOD4
CRABP2 PRPF4 EFHC1 AHNAK2 JPT2 SLC16A5 FLNA PIAS3 MGLL SERPINE2 NTS TCF21 HNRNPD APLP2 ORC1 GUCY1B1 INSIG1 DPP4 HMGN5 KAZN DNM1 ERLIN1 SLC3A1 COL6A1 KLK6
IMPA2 GARS1 PDE2A PFKP GALNT14 DACH1 ESPL1 ARFGEF1 ALAD ISYNA1 TBC1D16 WNT5A PTGER4 CRIP2 MEIS1 BIRC5 MCM3AP HPN INSR ACYP1 SLF2 MCM5 TIMELESS KIAA0930 NUSAP1
CYP2C8 PAXIP1 GPR20 CP SLC37A4 AKT1 SKP2 KIF15 MICAL3 BMP4 ARID1A STC1 B9D1 TMEM109 TK1 SLC25A32 CDR2L GAS1 PLXNB1 FGFR3 SNRNP70 ECT2 ABCC5 SHB MUC4
BLNK CERK IGFBP2 HNRNPR FOXF1 MCM2 SQLE SPON1 PNMA1 IQCE BRCA1 WDR19 PRPF8 NBEA HOXB2 CPT1A ADAMTS3 ARHGAP19 RUNX3 PLK2 KANK2 PFAS TRIM28 MCM3 ADAM28
PBK CCNB2 HELLS ORAI2 ICMT DLGAP5 SLC43A3 THAP9-AS1 PSIP1 BAD MGAM EDRF1 ACADVL UVRAG COL18A1 KHK CEP131 INPP5A LIG1 TJP3 ITGAE NOTCH2 IFT122 TPBG SH3BP4
AZU1 BUB3 UBR5 VANGL1 SAXO6 POLD3 MDC1 KMT2A TDP1 SRSF1 CCNF ZBTB18 TRIB2 SLCO4C1 SERPINB3 DPYSL2 CBX6 THAP11 GAA SNRPA IRAK3 CEP192 PLCG2 PNISR HNRNPAB

Link: https://ncbi.nlm.nih.gov/gene/26173
